Organism: Mus musculus
Source: Enrichr library Disease Perturbations from GEO
Set type: genes differentially expressed in disease samples or models against controls
Resource: http://www.ncbi.nlm.nih.gov/geo/

Up-regulated or higher (253):
Prkaca, Akr1b1, 2410004B18Rik, Phlda1, Atp5mc3, Tuba8, Ndrg2, Gm10709, Mrpl30, Asb10, H2-L, Cryab, Pacsin2, Pkia, Rpl10a, Nr4a1, Nexn, Atp5mj, Ndufb5, Eif1, Lpl, Trappc2b, Pptc7, Itm2b, Ech1,
Hk2, Gm3150, Pttg1, Chchd2, Ndufab1, Rpl10, Gng11, Dtnbp1, Gm6402, Hspe1, Tmem256, Nnt, Rpl17, Rpl35, Ndufb9, Creg1, Etfa, Pebp1, Psmb4, Mff, Rp9, Fos, Uqcrb, Rpl38, Aifm1,
Tpt1, Ubc, Eef1b2, Rpl34, Sod1, Hint1, B2m, Ndufa5, Rrad, Ppp1r3c, Coq7, Sem1, Lpin1, Ehd4, Myzap, Gm5805, Hadhb, LOC630855, Rps10, Mrpl33, Ldhb, Rps27l, Rpl22, Ss18l2, Gm10336,
Ubb-ps, Sparcl1, Psap, Rps16-ps2, Acadl, Tnni3, Eci1, Rpl37a, Mrpl55, Mpc1, Marchf6, Hsp90ab1, Pink1, Rps21, Chmp2a, Cyc1, Fhl2, Cox6c, Ndufa6, Comt, Hspa1b, Gm12508, Ptgr3, Rps24, Bag3,
Tuba4a, Tfrc, Myl2, Atp5pd, Fabp4, Rps4x, Mgp, Rps26, Smpx, Nppa, Ndufs1, Dbt, Anapc13, Rps18, Rps11, Atp5pf, Dbi, Rpl26, Rps9, Gsn, Pam, Mtfp1, Hadh, Ppia, Myom2,
Ackr3, H2bc13, Cyb5a, Gm16409, Rps28, Rps27a, Tnnt2, Cycs, Hbb-b2, Rpl13, Rsrp1, Hmgb3, Kdr, Vdac2, Aco2, Ndufb3, Gja1, Asb2, Ndufb6, Ndufa13, Hba-a2, Cox7a2l, Rpl27a, Rnaset2b, Fnta,
Gm10335, Aqp1, Rpl7a, Acat1, Ndufaf8, Psma7, Cavin2, Rpl13a, Oaz1-ps, Etfb, Hbb-b1, Cox7a2, Rps7, Phyh, Gpx4, Smdt1, Rpl36, Cox20, Mreg, Carnmt1, Vegfb, Scube2, Nrp1, Crispld2, Rps6-ps4,
Uqcrfs1, Rpl22l1, Rps5, Nkiras1, LOC100044627, Cox17, Atp5me, Oaz1, LOC100503055, Rnase4, Eef2, Agl, Gsto1, Smim11, Rps29, Tesc, Atp5f1b, Tmem126a, Gtf2a2, Ndufb10, Rps18-ps6, Rpl31-ps12, Arl3, Uqcrh, Tbcb,
Mrpl45, Ttn, Kdg4, Rpl9, Idh3g, Cox5a, Rpl18a, Ndufa1, Myl4, Pin1, Retreg1, Ddit4, Ppp1cb, Iscu, Apobec2, Cox6a2, Bod1, Trim63, Rps23, Rps3a1, Gm12191, Hspa8, Cd36, Rpl18, Sln,
Myl7, Isca2, Hmox2, Sdhc, Rpl12, Rps3, Fabp3, Atp6v1f, Rps27rt, Tma7, Mrps33, Gm10269, Ppa2, H2bc4, Myh7, Gm10268, Lamtor3, Sdhd, Rpl23a, Ndufb11, BC094435, Dcn, Cox6b1, Dhrs7c, Msrb1,
Smim19, Rasl11b, Tmsb4x

Down-regulated or lower (347):
Pkig, Rangrf, Selenow, Josd2, Actc1, Ybx3, Myoz2, Selenop, Lamtor1, Myl3, Naca, Bsg, Depp1, Uqcr11, Emc3, Decr1, Ly6a, Jund, Actg1, Macrod1, Lbh, Acads, Ckm, Ank, Rab7,
Sumo2, Stk25, Npepl1, Fastk, Sgk1, Ldha, Slc16a1, Chchd1, Sptan1, Pabpc4, Nek9, 1200016E24RIK, Ndufs6, Cox5b, Dlat, Mrpl12, Plec, Uqcrc2, Nppb, Ldb3, Rplp0, Nrap, Txnip, Coq10b, Eif4a2,
Tpi1, Mdh2, Tnfrsf12a, Dnajc15, Psme1, Grpel1, Mcf2l, Capza2, Uqcrq, Asb11, Fxyd1, Tmem70, Pcp4l1, Ifitm2, Ndufa9, Gabarap, Nfkbia, Eef1a2, Cdh2, Gpam, Kcna5, Cebpb, Map1lc3a, Ptms, Ndufa8,
Slc25a39, Pdcd5, Coq8a, Tmsb10, Tmed2, Skp1, Ero1a, Timm44, Ap2m1, Ndufb2, Ghitm, Rpl19, Mlf2, Ndufs2, Tsc22d3, Alpk3, Echs1, Wdr83os, Hjv, Eif3f, Map7d1, Sh3glb1, Rps19, Fth1, GM19586,
Tcap, Vamp8, Col4a1, Myo18a, Psmb7, Fcf1, Psenen, Nr1d2, Pigp, Mt2, Ppp2r1a, Nr1d1, Klf2, Ltbp4, Gpc1, Iigp1, Nckap1, Col3a1, Cct6a, Get3, Ampd3, Tubb5, Gstp1, Sparc, Atp5f1c,
Usp2, Rplp1, Actn2, Tmem86a, Rhob, Mgll, Tmem160, Myl1, Srl, Smr2, Pfn1, GM19558, Mt1, Uqcc2, Ctsd, Rac1, Snx17, Gm11702, Zbtb16, Ephx2, Nenf, Serpine1, Pim3, Ranbp1, Psme4,
Msn, Aldoa, Rpl11, Pdhb, Atp5f1d, Fuca2, Fam234a, Ogdh, Mybpc3, Dbp, Eno1b, Rbm38, Ndufs8, GM20309, Pmp22, 1200015M12Rik, 3930401B19Rik, Pkm, Glrx5, Xbp1, Hint2, GM3601, Ndufv3, Tcp11l2, Gdpd3,
Uqcrc1, Serpinh1, Gm10221, Cox6a1, Cfl1, Morf4l1-ps1, Alpk2, Fhod3, Hspb1, Cd99, Capns1, Stt3b, Tns1, Fndc5, Dync1h1, Inpp5a, E430024C06RIK, Tob2, Mgst3, Ndufv2, Tmx1, Mylk3, Eno3, Col4a2, Fen1,
Ivns1abp, Dgat2, Tuba1a, Cst3, Myom1, Atp5f1e, Saraf, RAB1, Lclat1, Cdc34, Tff1, Emd, Coxfa4, Hspb6, Pkp2, Prdx3, Gm5526, Tmed4, LOC100505088, Pgk1, Rpl41, Adprhl1, Clu, Ubl7, Qrich1,
Hspb2, Tle5, Neurl2, Pdk4, Cavin4, Eef1a1, Tfg, H3f5, Adh1, Ppib, Tuba1b, Dmpk, Paip2, Ly6c1, Fau, Slmap, Gm16374, Cox8b, Clptm1l, S1pr1, Acta1, Prxl2b, Hspg2, Nrn1, Cox8a,
Tnnc1, Abhd4, Ppt2, Rpl4, Ndrg4, Vti1b, Nudt8, Eif4a1, Rplp2, S100a1, Tmod1, Vim, Lmod2, Rab1b, Rps2, Myl12a, Sorbs2, Ankrd1, Tecrl, Crip2, Zfp36, Dusp1, Tacc2, Tmem259, Ctdsp1,
Arhgdia, Rgcc, Ndufs3, Clptm1, Perp, Ryr2, Lgals1, Ndufb7, Actb, Cd81, Csnk2b, Cpt1b, Pdia3, Pfkm, Psmd8, Bnip3, Anxa5, Cnbp, Gvin1, Timm23, Pygm, Rras2, 6720475J19Rik, Scarb2, Rhoq,
Itm2c, Mylk4, Corin, Ckb, Acadvl, Ppp2r3a, Calr, Nsfl1c, C1qbp, Ndufc1, Pygb, Hacd1, 2310061I04Rik, Psg28, Ugp2, Acot13, Plin2, Capzb, Picalm, Csrp3, Art3, Iqschfp, Myadm, Ppp1ca, Gm13430,
Noct, Epn1, Gpi1, Trim54, Apoo, Pik3cd, Klhdc3, Laptm4a, Sqstm1, Mrpl16, Uba52, Col6a2, Mcl1, Grn, Alas2, Dynlrb1, Acsl1, Gm19579, Atp1a2, Timm17a, Tmem147, Ptgds

Gene set: Emery-Dreifuss muscular dystrophy DOID-11726 mouse GSE6399 sample 675
Study: GSE6399
